# BE-89-DG86_0.1uM

Organism: Homo sapiens
Source: Harmonizome dataset NIBR DRUG-seq U2OS MoA Box Gene Expression Profiles
Set type: drug perturbation
Association: gene-drug perturbation associations by differential expression of gene following drug perturbation
Measurement: gene expression by RNA-seq

Dose=0.1uM, 4-methyl-3-[[1-[6-[(4-methylpiperazin-1-yl)amino]pyrimidin-4-yl]imidazol-2-yl]amino]-N-[3-(trifluoromethyl)phenyl]benzamide (Novartis, 58973123)

Increased expression (47):
- RPS14 (ribosomal protein S14)
- LSM7 (LSM7 homolog, U6 small nuclear RNA and mRNA degradation associated)
- RPL35 (ribosomal protein L35)
- RPL31 (ribosomal protein L31)
- MYL6 (myosin light chain 6)
- RPL18A (ribosomal protein L18a)
- HSPB1 (heat shock protein family B (small) member 1)
- PGP (phosphoglycolate phosphatase)
- MZT2A (mitotic spindle organizing protein 2A)
- PHPT1 (phosphohistidine phosphatase 1)
- RPL37A (ribosomal protein L37a)
- ATOX1 (antioxidant 1 copper chaperone)
- RPL7A (ribosomal protein L7a)
- NDUFS7 (NADH:ubiquinone oxidoreductase core subunit S7)
- LGALS1 (galectin 1)
- RPS9 (ribosomal protein S9)
- SSNA1 (SS nuclear autoantigen 1)
- NDUFS8 (NADH:ubiquinone oxidoreductase core subunit S8)
- RPS5 (ribosomal protein S5)
- SNRPA (small nuclear ribonucleoprotein polypeptide A)
- EIF5AL1 (eukaryotic translation initiation factor 5A like 1)
- TRAP1 (TNF receptor associated protein 1)
- GPX1 (glutathione peroxidase 1)
- GAPDH (glyceraldehyde-3-phosphate dehydrogenase)
- PDXK (pyridoxal kinase)
- MZT2B (mitotic spindle organizing protein 2B)
- BLVRB (biliverdin reductase B)
- KRT17 (keratin 17)
- PPDPF (pancreatic progenitor cell differentiation and proliferation factor)
- NDUFB7 (NADH:ubiquinone oxidoreductase subunit B7)
- MT1X (metallothionein 1X)
- NOC4L (nucleolar complex associated 4 homolog)
- PRMT2 (protein arginine methyltransferase 2)
- NDUFB10 (NADH:ubiquinone oxidoreductase subunit B10)
- MDH2 (malate dehydrogenase 2)
- EDF1 (endothelial differentiation related factor 1)
- SENP1 (SUMO specific peptidase 1)
- GUK1 (guanylate kinase 1)
- MT1E (metallothionein 1E)
- RPS15 (ribosomal protein S15)
- PSMC3 (proteasome 26S subunit, ATPase 3)
- STOML2 (stomatin like 2)
- COX8A (cytochrome c oxidase subunit 8A)
- METTL26 (methyltransferase like 26)
- CIB1 (calcium and integrin binding 1)
- SFXN3 (sideroflexin 3)
- RPS19 (ribosomal protein S19)

Decreased expression (12):
- RTKN2 (rhotekin 2)
- EPC1 (enhancer of polycomb 1)
- DNAJB11 (DnaJ heat shock protein family (Hsp40) member B11)
- FSTL1 (follistatin like 1)
- PEX19 (peroxisomal biogenesis factor 19)
- CUL2 (cullin 2)
- MAGEA3 (MAGE family member A3)
- MAGEA4 (MAGE family member A4)
- EMB (embigin)
- ZXDB (zinc finger X-linked duplicated B)
- BLOC1S4 (biogenesis of lysosomal organelles complex 1 subunit 4)
- AP1G1 (adaptor related protein complex 1 subunit gamma 1)

Link: https://pubchem.ncbi.nlm.nih.gov/compound/58973123
